# Bisoprolol (hemifumarate)_HCT15

Organism: Homo sapiens
Source: Harmonizome dataset Tahoe Therapeutics Tahoe 100M Perturbation Atlas
Set type: drug perturbation
Association: gene-drug perturbation associations by differential expression of gene following drug perturbation
Measurement: gene expression by RNA-seq

Bisoprolol (hemifumarate) perturbation in HCT15 cell line (Tahoe Therapeutics)

Increased expression (100):
P4HB, ERRFI1, FAT1, SETD5, HM13, AGAP1, TMBIM6, ANKRD11, COPA, ANKRD17, RABGEF1, CNOT1, ATP2A2, RUNX1, SRP54, ZNF638, PHF21A, TRA2B, YEATS2, SMG1, PCBP2, EIF4G3, ARIH1, SERBP1, SCARB1,
DSCAM, SLC2A1, LRRFIP1, CUX1, PRRC2B, UACA, CMIP, NDRG1, GOSR2, ASH1L, FOXO3, ZNF609, CSDE1, BPTF, POTEF, LARP1B, MORF4L2, WDFY3, APBB2, LSR, HSP90AB1, SIPA1L3, HERPUD1, CSNK1A1, SND1,
CFAP96, HSP90AA1, SYNE2, SDC4, RAB7A, DIAPH1, N4BP2L2, PUM1, UBR4, BTAF1, YARS1, PHACTR4, FLNB, TRA2A, PDS5B, ASCC3, MCL1, EZR, KDM2A, SEPTIN9, ZC3H15, GPBP1L1, EPB41, MED15, EGR1,
KIF5B, PGM3, GPRC5A, CDK13, RLF, NUP58, CEMIP2, NUMA1, KMT2D, SAFB2, VTI1A, SAMD4A, KLC1, WWOX, PREPL, APP, TESK2, ARID4B, LLGL2, DIAPH2, SMARCC1, UBAP1, FAM193A, HSPA8, BTBD9

Decreased expression (100):
- GAPDH (glyceraldehyde-3-phosphate dehydrogenase)
- PTMA (prothymosin alpha)
- TPT1 (tumor protein, translationally-controlled 1)
- AHNAK (AHNAK nucleoprotein)
- ERO1A (endoplasmic reticulum oxidoreductase 1 alpha)
- HSP90B1 (heat shock protein 90 beta family member 1)
- RPL35A (ribosomal protein L35a)
- RPL12 (ribosomal protein L12)
- HSPA5 (heat shock protein family A (Hsp70) member 5)
- OGA (O-GlcNAcase)
- HNRNPA2B1 (heterogeneous nuclear ribonucleoprotein A2/B1)
- PDE4D (phosphodiesterase 4D)
- RPS24 (ribosomal protein S24)
- RPS19 (ribosomal protein S19)
- PDIA3 (protein disulfide isomerase family A member 3)
- BBX (BBX high mobility group box domain containing)
- RPL23 (ribosomal protein L23)
- TMSB10 (thymosin beta 10)
- PGK1 (phosphoglycerate kinase 1)
- PAN3 (poly(A) specific ribonuclease subunit PAN3)
- RPS21 (ribosomal protein S21)
- HSPA9 (heat shock protein family A (Hsp70) member 9)
- PRELID2 (PRELI domain containing 2)
- RPL11 (ribosomal protein L11)
- HNRNPH1 (heterogeneous nuclear ribonucleoprotein H1)
- RPS27A (ribosomal protein S27a)
- NSD3 (nuclear receptor binding SET domain protein 3)
- RAPGEF2 (Rap guanine nucleotide exchange factor 2)
- NAP1L1 (nucleosome assembly protein 1 like 1)
- NAMPT (nicotinamide phosphoribosyltransferase)
- ENO1 (enolase 1)
- S100A9 (S100 calcium binding protein A9)
- KMT2E (lysine methyltransferase 2E (inactive))
- RPS25 (ribosomal protein S25)
- NPEPPS (aminopeptidase puromycin sensitive)
- TMEM263 (transmembrane protein 263)
- EPCAM (epithelial cell adhesion molecule)
- PRRC2C (proline rich coiled-coil 2C)
- WDR45B (WD repeat domain 45B)
- AGPAT5 (1-acylglycerol-3-phosphate O-acyltransferase 5)
- ARHGEF12 (Rho guanine nucleotide exchange factor 12)
- B4GALT5 (beta-1,4-galactosyltransferase 5)
- COG6 (component of oligomeric golgi complex 6)
- MLLT3 (MLLT3 super elongation complex subunit)
- RPS13 (ribosomal protein S13)
- MAP3K2 (mitogen-activated protein kinase kinase kinase 2)
- ANLN (anillin, actin binding protein)
- RRBP1 (ribosome binding protein 1)
- FN1 (fibronectin 1)
- KRT19 (keratin 19)
- RAD21 (RAD21 cohesin complex component)
- MGAT5 (alpha-1,6-mannosylglycoprotein 6-beta-N-acetylglucosaminyltransferase)
- MED13L (mediator complex subunit 13L)
- RPL8 (ribosomal protein L8)
- MYL12B (myosin light chain 12B)
- KRT18 (keratin 18)
- RPL34 (ribosomal protein L34)
- KRT8 (keratin 8)
- RPLP1 (ribosomal protein lateral stalk subunit P1)
- USP3 (ubiquitin specific peptidase 3)
- HMGB1 (high mobility group box 1)
- RAB6A (RAB6A, member RAS oncogene family)
- VPS54 (VPS54 subunit of GARP complex)
- SOS1 (SOS Ras/Rac guanine nucleotide exchange factor 1)
- PPP2CA (protein phosphatase 2 catalytic subunit alpha)
- SEPTIN10 (septin 10)
- POU2F1 (POU class 2 homeobox 1)
- LTN1 (listerin E3 ubiquitin protein ligase 1)
- DSG2 (desmoglein 2)
- CBX3 (chromobox 3)
- LOC112694756 (uncharaterized LOC112694756)
- CPNE3 (copine 3)
- CCDC6 (coiled-coil domain containing 6)
- ANKRD12 (ankyrin repeat domain 12)
- LPP (LIM domain containing preferred translocation partner in lipoma)
- INSIG2 (insulin induced gene 2)
- ATP2C1 (ATPase secretory pathway Ca2+ transporting 1)
- H2AZ1 (H2A.Z variant histone 1)
- NF1 (neurofibromin 1)
- MNAT1 (MNAT1 component of CDK activating kinase)
- QKI (QKI, KH domain containing RNA binding)
- MTHFD2 (methylenetetrahydrofolate dehydrogenase (NADP+ dependent) 2, methenyltetrahydrofolate cyclohydrolase)
- TAS2R14 (taste 2 receptor member 14)
- TLK1 (tousled like kinase 1)
- DCAF6 (DDB1 and CUL4 associated factor 6)
- LMO7 (LIM domain 7)
- TXNIP (thioredoxin interacting protein)
- UBA2 (ubiquitin like modifier activating enzyme 2)
- H1-0 (H1.0 linker histone)
- GPR75-ASB3 (GPR75-ASB3 readthrough)
- CCSER2 (coiled-coil serine rich protein 2)
- SEPTIN7 (septin 7)
- RPL31 (ribosomal protein L31)
- LMAN1 (lectin, mannose binding 1)
- RTN3 (reticulon 3)
- CDC27 (cell division cycle 27)
- MAPK8 (mitogen-activated protein kinase 8)
- PSMA6 (proteasome 20S subunit alpha 6)
- IGF2 (insulin like growth factor 2)
- TPD52 (tumor protein D52)
